BRD-K68174511_torin-2_MCF10A_24_h_0.04_um
Homo sapiens, Harmonizome dataset LINCS L1000 CMAP Signatures of Differentially Expressed Genes for Small Molecules

Set type: small molecule perturbation
Association: gene-small molecule associations by differential expression of gene following small molecule perturbation
Measurement: gene expression by L1000 assay

Increased expression (102):
- NOP53 (NOP53 ribosome biogenesis factor)
- KYNU (kynureninase)
- GUSBP3 (GUSB pseudogene 3)
- IGFBP7 (insulin like growth factor binding protein 7)
- BNIP3L (BCL2 interacting protein 3 like)
- TP53I3 (tumor protein p53 inducible protein 3)
- FN1 (fibronectin 1)
- PLBD1 (phospholipase B domain containing 1)
- LDOC1 (LDOC1 regulator of NFKB signaling)
- AMOTL2 (angiomotin like 2)
- CA12 (carbonic anhydrase 12)
- ZC2HC1A (zinc finger C2HC-type containing 1A)
- ANXA4 (annexin A4)
- AHNAK (AHNAK nucleoprotein)
- RASSF2 (Ras association domain family member 2)
- VEGFC (vascular endothelial growth factor C)
- KLHL24 (kelch like family member 24)
- SERPINF1 (serpin family F member 1)
- ZNF264 (zinc finger protein 264)
- NT5E (5'-nucleotidase ecto)
- SLC67A1 (solute carrier family 67 member 1)
- IGBP1 (immunoglobulin binding protein 1)
- TFPI (tissue factor pathway inhibitor)
- SULT1A1 (sulfotransferase family 1A member 1)
- DNAJB2 (DnaJ heat shock protein family (Hsp40) member B2)
- KRT19 (keratin 19)
- GNL3L (G protein nucleolar 3 like)
- PGLS (6-phosphogluconolactonase)
- IDS (iduronate 2-sulfatase)
- NRIP1 (nuclear receptor interacting protein 1)
- HLA-DPA1 (major histocompatibility complex, class II, DP alpha 1)
- CAPG (capping actin protein, gelsolin like)
- EFNA1 (ephrin A1)
- FHL1 (four and a half LIM domains 1)
- SERPINE1 (serpin family E member 1)
- YPEL5 (yippee like 5)
- ATF3 (activating transcription factor 3)
- LXN (latexin)
- CRIP1 (cysteine rich protein 1)
- SELENBP1 (selenium binding protein 1)
- AREG (amphiregulin)
- PDE1A (phosphodiesterase 1A)
- TOX3 (TOX high mobility group box family member 3)
- DST (dystonin)
- GSN (gelsolin)
- ATP9A (ATPase phospholipid transporting 9A)
- HBP1 (HMG-box transcription factor 1)
- TSC22D3 (TSC22 domain family member 3)
- ORAI3 (ORAI calcium release-activated calcium modulator 3)
- TM4SF1 (transmembrane 4 L six family member 1)
- MINDY1 (MINDY lysine 48 deubiquitinase 1)
- WDR45 (WD repeat domain 45)
- CFD (complement factor D)
- MUC1 (mucin 1, cell surface associated)
- CST1 (cystatin SN)
- NPIPB3 (nuclear pore complex interacting protein family member B3)
- NR3C1 (nuclear receptor subfamily 3 group C member 1)
- DKK3 (dickkopf Wnt signaling pathway inhibitor 3)
- SPTLC2 (serine palmitoyltransferase long chain base subunit 2)
- DUSP5 (dual specificity phosphatase 5)
- CST3 (cystatin C)
- ZBTB16 (zinc finger and BTB domain containing 16)
- ITGB2 (integrin subunit beta 2)
- VAT1 (vesicle amine transport 1)
- SPATA20 (spermatogenesis associated 20)
- EFEMP2 (EGF-like fibulin extracellular matrix protein 2)
- AKAP9 (A-kinase anchoring protein 9)
- ABCC3 (ATP binding cassette subfamily C member 3)
- AMIGO2 (adhesion molecule with Ig like domain 2)
- IRS1 (insulin receptor substrate 1)
- PAN2 (poly(A) specific ribonuclease subunit PAN2)
- CYBB (cytochrome b-245 beta chain)
- CEACAM6 (CEA cell adhesion molecule 6)
- CBLB (Cbl proto-oncogene B)
- APOD (apolipoprotein D)
- FAXDC2 (fatty acid hydroxylase domain containing 2)
- BTG2 (BTG anti-proliferation factor 2)
- GAS6 (growth arrest specific 6)
- F2RL1 (F2R like trypsin receptor 1)
- TFPI2 (tissue factor pathway inhibitor 2)
- PTK2B (protein tyrosine kinase 2 beta)
- ZNF91 (zinc finger protein 91)
- ADA2 (adenosine deaminase 2)
- STC1 (stanniocalcin 1)
- LTBP1 (latent transforming growth factor beta binding protein 1)
- ZYX (zyxin)
- PCBP2 (poly(rC) binding protein 2)
- RGS5 (regulator of G protein signaling 5)
- MXRA5 (matrix remodeling associated 5)
- ATM (ATM serine/threonine kinase)
- SULF1 (sulfatase 1)
- EPS8 (EGFR pathway substrate 8, signaling adaptor)
- HMBOX1 (homeobox containing 1)
- CFLAR (CASP8 and FADD like apoptosis regulator)
- CCNG2 (cyclin G2)
- SOX4 (SRY-box transcription factor 4)
- HMGA2 (high mobility group AT-hook 2)
- VCAN (versican)
- RPL31 (ribosomal protein L31)
- SLC16A2 (solute carrier family 16 member 2)
- FEZ1 (fasciculation and elongation protein zeta 1)
- BTG1 (BTG anti-proliferation factor 1)

Decreased expression (128):
1060P11.3, ACSL1, ADI1, ANP32A, ANP32E, APOBEC3B, ASF1B, ATAD2, AURKA, BIRC5, BRCA1, BUB1, CCNA2, CCNF, CDC20, CDC6, CDCA3, CDCA4, CDH1, CDK1, CDKN2C, CDKN3, CENPA, CENPN, CENPU,
CEP55, CSE1L, CYP1B1, DBF4, DEPDC1, DLGAP5, DNAJC9, DONSON, DTL, ENO1, EXO1, EZH2, FANCG, FEN1, FGFR3, FOXM1, GINS1, GINS2, HMGB1, HSDL2, HSPA14, HSPD1, IDI1, IFRD2, IMPA2,
KIF14, KIF18B, KIF20A, KPNA2, LBR, LIG1, LRIG1, LRRC59, LSM4, MAD2L1, MCAM, MCM10, MCM2, MCM3, MCM4, MCM5, MCM6, MCM7, MELK, MICB, MYBL2, NCAPG, NCAPG2, NDC80, NEIL3,
NEK2, NME1, NUSAP1, OIP5, PARP2, PBK, PCLAF, PCNA, PHGDH, PLK1, POLE2, POLR3K, PRC1, PSAT1, PSPH, RACGAP1, RAD51, RAD51AP1, RFC2, RFC3, RFC5, RRM1, RRM2, SCARB1, SHCBP1,
SIGMAR1, SKP2, SMC2, SMC4, SPC25, SPDL1, SRM, STMN1, STOML2, SUB1, TACC3, TFRC, TIMELESS, TK1, TMPO, TOP2A, TPX2, TRIP13, TUBB6, TUBG1, TXNDC9, TYMS, UBE2C, UBE2S, USP1,
VRK1, YKT6, ZWINT
